# PRKAR2A

Organism: Homo sapiens
Source: Enrichr library LINCS L1000 CRISPR KO Consensus Sigs
Set type: genes differentially expressed after knockdown, knockout, mutation or overexpression of the named gene
Resource: https://maayanlab.cloud/sigcom-lincs/#/Download

Up-regulated or higher (244):
ABCA3, ABHD3, ACKR1, ACSL1, ACTA1, ACTC1, ADCY7, ADGRG2, ADIRF, ADRB2, AGPAT5, AKAP8, ALDH2, ALOX15B, ANK2, ANKRD10, APLP2, APOD, ARHGAP29, ARL4A, ATP8A1, AZGP1, BIN1, BIRC2, C1GALT1C1,
C1QA, C1QB, CACNA2D2, CACYBP, CAV1, CCDC92, CCL13, CCL2, CCN3, CCP110, CD163, CD320, CDC42EP3, CDC42EP4, CEACAM6, CELF2, CFD, CFH, CH25H, CHI3L1, CHI3L2, CHRDL1, CIT, CKM, CLEC3B,
CLU, COL14A1, COL4A2, CPA3, CRISPLD2, CSF2RB, CSGALNACT1, CTNNAL1, CTSZ, CXCL13, CYP1B1, CYP4B1, DAPK1, DDAH1, DHCR24, DIO2, DLC1, DNAJB6, DPYSL2, ELN, ELOVL5, EMP1, EMP3, ENPP2, ENPP4,
F13A1, FBLN1, FCER1A, FCGR3B, FGF13, FGFR1, FKBP1B, FNBP1, FSTL1, FUT8, GLS, GNG11, GNG12, GOLIM4, GOLM1, GPC4, GPM6B, GSPT2, GSTA4, HEATR1, HMGCS1, HOPX, HPGD, HSPB8, IGFBP4,
IGFBP6, IL13RA2, IL7R, ITGAM, ITGBL1, JCHAIN, KCTD9, KLHL41, KRT18, LAMP1, LAMP2, LAMP3, LAMP5, LEF1, LEPR, LGALS1, LIMCH1, LPCAT1, LSM5, LTF, LY96, MAD2L1, MALL, MB, MBNL1,
MCTP1, MDFIC, MELK, MET, MFHAS1, MGLL, MID1IP1, MLLT11, MMP2, MNDA, MOCOS, MRPS2, MT1M, MTCL1, MYB, MYBPC1, MYH2, MYL1, MYL2, NDNF, NEFH, NFATC3, NINJ2, NIT1, NKX3-1,
NLGN4X, NNMT, NOTCH2, NXT2, P2RX1, P3H2, PBK, PCDH17, PCSK5, PDGFC, PDGFRL, PENK, PGC, PIP, PKIA, PLAAT3, PLIN2, PLK2, PMP22, PPP1R3C, PROS1, PTP4A2, PTX3, QKI, RAB8A,
RBM47, RERE, RGL1, RNASE1, RNF19B, RNF6, RPS6KA2, RTN2, SACS, SAMSN1, SAP30, SC5D, SCGB1A1, SDC2, SECISBP2L, SERPINE2, SERPING1, SFTPD, SIAH2, SLC1A3, SLC30A1, SLC7A11, SLC7A8, SLN, SMS,
SOX9, SPINT2, SPON2, SPP1, SPRY2, SRD5A1, STAG2, STC2, STK17A, STK26, SUB1, SUCO, SYBU, TARP, TFPI, TGFBI, TGM2, THBS4, TM4SF1, TMED5, TMEM123, TMSB15A, TNFAIP6, TNFAIP8, TNNC1,
TNNC2, TNS1, TNS3, TOB1, TPSAB1, TPSB2, TRIB3, TSPAN13, TSPAN6, TSPYL5, TTC39A, TTN, TXNDC9, TYROBP, VWF, WWTR1, ZBTB16, ZBTB18, ZNF423

Down-regulated or lower (245):
AAMDC, ABCG1, ACTA2, ACTG2, ADAM28, ADAMDEC1, ADH1C, ADM, AHCY, AKAP9, AKR1B10, ALG8, AMIGO2, ASB13, ASRGL1, ATP5F1C, ATP6V1B1, ATP8B1, BAMBI, BBOX1, BEX4, BHMT, BPHL, BTG3, C3,
C7, CA2, CALD1, CALML5, CAMK2N1, CAPN3, CAST, CCNE1, CCNI, CD27, CD48, CDC20, CDCA4, CGGBP1, CHST15, CIAO3, CLCA1, CLDN10, CLDN7, CLIC3, CLNS1A, CNN1, COG2, COG7, COL10A1,
COL7A1, COPS6, COX4I1, CPE, CPNE1, CRELD2, CSNK2B, CXADR, CYP3A5, DCAF7, DDX39A, DIPK1A, DMTF1, DNAJC12, DSP, ECM1, EDN1, EEF1B2, EEF2, EIF3I, EIF4A1, EIF5A, ENPEP, ENPP1, ETFB,
EYA2, F2RL1, FABP1, FAM162A, FBXO21, FCGBP, FERMT1, FGFBP1, FMO1, FRMD4B, GAPDH, GART, GATA6, GBA3, GCH1, GLI3, GMDS, GNAS, GRB7, GRK2, GSDMB, GSTM3, GTF2H3, HAL, HAMP,
HSD11B2, HTR2B, HTRA1, ID3, IER2, IFRD2, IKBKE, IL17RB, IL1RN, IMPDH2, ISYNA1, IVNS1ABP, JUP, KIF3B, KLF3, KLK10, KLK5, KLK7, KLK8, KRT16, KRT17, KRT5, KRT6A, L1CAM, LCN2,
LEFTY1, LETMD1, LGALS2, LGALS4, LIMD2, LPP, LZTS3, MAGEA3, MAL, MBD2, MEIS1, MGMT, MIS18A, MLXIP, MMP11, MMP9, MPHOSPH8, MRC2, MRPL3, MRPS16, MSLN, MUC16, MUC2, MUC4, MUC5AC,
MUC5B, MXRA5, MYH10, MYRF, NARS2, NELFCD, NFKB1, NPIPB3, NUAK1, NVL, NXT1, ODC1, PAH, PAK1, PARD3, PBLD, PCK1, PCNA, PEG10, PEG3, PI3, PIGP, PLAT, PLLP, PLPBP,
POSTN, PPIF, PRAME, PRODH2, PRR11, PRSS21, PSMA7, PTTG1, PURA, QRSL1, RAB25, RARRES1, RBP1, RELB, RFNG, RGS10, RPL14, RPN2, RPS9, S100A14, S100A7, S100A8, S100A9, S100P, SCG3,
SCG5, SCGB1D2, SCGB2A1, SDF2L1, SERPINA5, SERPINB5, SH3TC1, SKAP2, SLC12A1, SLC25A13, SLC25A6, SLC2A10, SLC6A14, SLPI, SNAI2, SPRR1A, SPRR1B, SS18L1, STAG3, SUGCT, SULF1, TF, TFDP1, TFF1, THBS1,
THBS2, TKTL1, TMEM50B, TMPRSS4, TRAF4, TRAP1, TRIM29, TRMT2B, TXNIP, U2AF1, UBE2G2, UGT2B17, USP9Y, VDAC2, VNN1, YWHAZ, ZNF160, ZNF331, ZNF721, ZNF91
